Organism: Homo sapiens
Source: Harmonizome dataset LINCS L1000 CMAP Signatures of Differentially Expressed Genes for Small Molecules
Set type: small molecule perturbation
Association: gene-small molecule associations by differential expression of gene following small molecule perturbation
Measurement: gene expression by L1000 assay

Increased expression (54):
- APOBEC3B (apolipoprotein B mRNA editing enzyme catalytic subunit 3B)
- ASPM (assembly factor for spindle microtubules)
- AURKA (aurora kinase A)
- BIRC5 (baculoviral IAP repeat containing 5)
- BUB1 (BUB1 mitotic checkpoint serine/threonine kinase)
- CALML5 (calmodulin like 5)
- CBR3 (carbonyl reductase 3)
- CCNA2 (cyclin A2)
- CCNF (cyclin F)
- CDC25B (cell division cycle 25B)
- CDCA3 (cell division cycle associated 3)
- CDCA8 (cell division cycle associated 8)
- CENPA (centromere protein A)
- CENPE (centromere protein E)
- CENPF (centromere protein F)
- CEP55 (centrosomal protein 55)
- CIT (citron rho-interacting serine/threonine kinase)
- DEFB1 (defensin beta 1)
- DEPDC1 (DEP domain containing 1)
- DLGAP5 (DLG associated protein 5)
- DNAJB1 (DnaJ heat shock protein family (Hsp40) member B1)
- ELANE (elastase, neutrophil expressed)
- ESPL1 (extra spindle pole bodies like 1, separase)
- GTSE1 (G2 and S-phase expressed 1)
- H2BC8 (H2B clustered histone 8)
- HJURP (Holliday junction recognition protein)
- HMMR (hyaluronan mediated motility receptor)
- KIF11 (kinesin family member 11)
- KIF14 (kinesin family member 14)
- KIF18B (kinesin family member 18B)
- KIF20A (kinesin family member 20A)
- KIF23 (kinesin family member 23)
- KIF2C (kinesin family member 2C)
- KIFC1 (kinesin family member C1)
- MELK (maternal embryonic leucine zipper kinase)
- MKI67 (marker of proliferation Ki-67)
- MS4A3 (membrane spanning 4-domains A3)
- NCAPD2 (non-SMC condensin I complex subunit D2)
- NDC80 (NDC80 kinetochore complex component)
- NEK2 (NIMA related kinase 2)
- NUSAP1 (nucleolar and spindle associated protein 1)
- PDE4B (phosphodiesterase 4B)
- PIEZO1 (piezo type mechanosensitive ion channel component 1 (Er blood group))
- PLK1 (polo like kinase 1)
- PRC1 (protein regulator of cytokinesis 1)
- PTGER4 (prostaglandin E receptor 4)
- RRM2 (ribonucleotide reductase regulatory subunit M2)
- S100A8 (S100 calcium binding protein A8)
- S100P (S100 calcium binding protein P)
- SPAG5 (sperm associated antigen 5)
- SPC25 (SPC25 component of NDC80 kinetochore complex)
- STMN1 (stathmin 1)
- TACC3 (transforming acidic coiled-coil containing protein 3)
- TPX2 (TPX2 microtubule nucleation factor)

Decreased expression (33):
1060P11.3, ACP5, AHNAK2, ALDH2, AQP1, CD59, CLU, CTTN, EFNB2, FHL1, GCLC, GPX1, HEY1, HP, IFI27, IFI44L, IFITM1, IRF7, KCTD12, KRT18, MAP7, MYC, NFKBIA, SFTPA2, SFTPB,
SIRT3, SOX4, SPINK2, TFPI2, TNS1, UCHL1, ZBED2, ZSCAN18

Gene set: BRD-A62182663_YK 4-279_VCAP_24.0_h_10.0_um
